Organism: Homo sapiens
Source: Harmonizome dataset LINCS L1000 CMAP Chemical Perturbation Consensus Signatures
Set type: small molecule perturbation
Association: gene-small molecule associations by differential expression of gene following small molecule perturbation
Measurement: gene expression by L1000 assay

Increased expression (271):
ENTPD6, CSK, GSTM2, GSTM1, PHF7, PYGB, MT1X, NF2, CEBPA, PIWIL2, COX5A, RHBDD3, SFXN1, MYBPC3, LEP, IFNAR2, RNF31, DDRGK1, AP5S1, WSCD1, SHC3, CHIT1, NR6A1, ARID5A, CSPG5,
SFPQ, NOC4L, KIF1C, TMPRSS2, POM121, TRIP10, SASH3, JPT1, GTF2F1, SMG7, GCAT, HNF1B, P2RX3, ZNF696, PLIN1, IRGQ, HDHD3, AOC3, NFIB, BCL7A, MEGF8, LOXL1, CAPN5, NOP14-AS1, GATD3,
LIMD2, R3HCC1, EEF1D, CRYBB2, TUSC2, TERT, DDX11, IMPDH2, OXCT2, IDUA, GMEB1, EOGT, ACTMAP, GFER, MAZ, PLA2G2D, NRG2, ADIPOQ, DDX4, FANCA, MAPK1IP1L, CNNM3, ADAM19, SLC6A11, ERI3,
VPS37B, POU3F2, SMG5, TTC19, HEATR6, ABHD14A, ZMAT5, PARD6A, IZUMO4, HMHB1, EIF3G, GRTP1, THOC5, SGPL1, SPATA6, RPL36, ENDOG, COMMD4, ZNF79, ADAM17, VAV1, POLG, EBI3, WDR6, MAPKAPK3,
XAB2, LRRC40, SLC67A1, USP19, PYY2, ZBTB16, TBC1D16, PLCH2, CDS2, AQP7, MIR124-1HG, DZIP1, NUDT18, NTM, NACC2, MTMR9, EXD3, SYTL2, BCAS3, FUT3, SORBS1, RFX2, B4GALT7, COPE, TRABD,
GAS2L1, JAM2, KRT19, MRPL28, ZNF358, PRMT2IP, FURIN, CDH22, DYRK1B, SLC4A7, ZNF107, FDXR, CFAP410, CTNND2, CCDC57, TNP1, ZNF669, CLPP, ACTL7B, DMRT1, RPGRIP1, ATP13A2, LIMK1, DEAF1, ADGRL3,
ADRA2B, DNAJB12, PATZ1, SSTR5, UNC119B, PDCL, KLHDC8A, TTC38, RNF2, PTDSS2, CC2D1A, LRP3, SH3GL1, PCIF1, POMZP3, SOBP, TRMT9B, TKFC, VAX2, FAAP24, SURF2, PTH1R, KCNIP2, ECE1, TP53TG5,
SLC19A1, SEMA6B, GGT5, CNN2, CLIP2, FUT6, AGAP2, KRT8, NPHS1, PDGFA, HKDC1, ZNF16, ADH1B, ZNF337, ANOS1, IGSF9B, SMG6, ABR, AKAP4, SWAP70, STAG3, FBXL8, PPP6R2, SEC61G, CYP2A13,
KCNK10, MSI1, SERGEF, CIDEC, COL4A4, POMT2, VRTN, SLC7A1, BATF3, SPI1, EIF2S1, ADAMTSL2, CD7, TEX264, SLC25A10, PELP1, RRAS2, CTSW, STXBP2, OSBPL7, LZTS3, DAG1, PTGES2, ERCC1, METTL2B,
SAMD4A, CAB39L, ZSCAN2, KIF16B, ASTN2, KRI1, FAM168A, ADGRF1, PAFAH1B3, LAMA2, SEMA6A, PTPN9, H2AC25, PSME3, ENTPD5, AKIRIN1, SEMA6C, CXCR3, CELA2B, TAF5L, CRISPLD2, ZBTB44, COL4A3, SLC24A3, UNC45A,
EMC9, NFKBIB, RAPGEF1, CCN5, CHSY1, ANKFY1, TRMT61A, SURF1, GAPVD1, GRK6, GOLPH3, LSP1, NECAB3, PRELP, AP1G2, PRDM8, SHARPIN, DHCR24, PMS2P5, LAMB3, PTGDS

Decreased expression (213):
SEPTIN2, HSP90B2P, ITGB5, NDUFA10, STK25, MTO1, CBR1, KLF8, LGR5, DUSP11, PPWD1, GLYR1, HSPA1A, CLEC2B, NECAP2, TBC1D19, TTN, TUBB1, NFE2L3, BST1, SERPINI1, KCNH2, PDS5A, IFNA7, KHDC4,
PAPSS1, CDK2, RIOK2, MAP3K7, STAM, DCTD, UTP25, ITGB1, NCK1, UBE2A, ANKRD55, ATP2C1, SLC35A1, HOXA2, GMCL1, CHST1, KRCC1, IDI2-AS1, SCP2, ADD3, PIGK, SEMA3A, FOXF1, STX1A, CHMP2A,
TOM1L1, NMBR, RAB11A, IFNA4, MTX2, RNF114, MYLIP, CHMP3, EZH2, TFAP2A, POT1, ST18, HFE, HDAC2, SCFD1, LARP4, RSRP1, MCM2, ARPC2, DUSP6, ITPRID2, FN3KRP, MAN2A1, KIN, ADGRA2,
DSP, CTAGE9, RTF2, IQCB1, VAMP3, EGLN1, ARMCX2, TBC1D12, RTCA, AGAP1, TCF12, CYP2B6, MELK, PDE4C, FASTKD2, LINC00115, MPL, THAP9-AS1, OR12D3, WDR33, SPRY1, CD34, KLHDC10, SPTLC1, MS4A2,
DR1, TMEM59, RPAP3, TGDS, PTPRC, PIGG, PITX2, ARHGAP25, FLOT1, EDRF1, HJURP, CD46, ATF6, SMARCA1, PSMD1, CREG1, ICMT, ZNF835, PIK3R4, MYL4, BTN2A1, MED17, RFC4, TRPA1, BTN3A3,
SKIC3, MSL3, IFNA17, CLEC1B, LRRC31, UBR2, DNAJC9, BTG2-DT, GNG12, DLK1, PLAA, GOLGA5, MBD4, SF3B1, ADAMTS12, TTC17, UTP18, USP15, OTC, TBXT, PTGS1, CDC5L, TM6SF1, GAS6, PICALM,
TRIP4, POLR1HASP, TMPO, TBCA, TRIP11, PKN2, IFNA16, GTF3C3, SORBS2, SERPINE2, ERAP2, GPR37, LDB2, SH3BP4, MOSPD2, NDFIP1, SYF2, NMRK1, TRMT11, RFC1, TNPO3, CD200, IL11, EXOC7, HMGCR,
NPR2, NUCLEOLIN, ZNF638, H2BC9, FAM20B, LY6H, SERPINB2, RNF7, SCGB1D2, SRPK1, DYNC1LI1, TTC1, RGS4, PDE1C, ERCC6L, TNFAIP8, MORC3, SPG21, UFSP2, SRD5A1, ALDH1A2, HPF1, OR2S2, GAL, POLR2C,
PJA1, PFDN2, HIBCH, RCOR1, ERLIN1, TAP2, LPAR3, GABRA4, EIF4H, ANAPC5, UBR7, CDK7, PGGT1B

Gene list: BRD-K69668461
